# CRCGN014_HEPG2_3H:N06

Organism: Homo sapiens
Source: Harmonizome dataset Carcinogenome Chemical Perturbation Carcinogenicity Signatures
Set type: small molecule perturbation
Association: gene-small molecule perturbation associations by differential expression of gene following small molecule perturbation
Measurement: gene expression by L1000 assay

dipropylene glycol 40.4 um perturbation at 3 h in HEPG2 (Carcinogenome)

Increased expression (29):
INPP4B, CHN1, E2F2, TIMM22, C2CD2, AMDHD2, UBQLN2, MAP7, EAPP, CLPX, PPARG, H2BC12, SFTPB, SNAP25, PFKL, KIF14, RRS1, HEBP1, SHC1, IKBKE, NOSIP, ADGRG1, FLT4, TNIP1, SNCB,
POLG2, CASP10, DNAH9, GOLT1B

Decreased expression (20):
IARS2, CCNB2, LDHD, CDKN1B, TXNDC9, DERA, TLR4, PKIG, EIF5, SLC7A5, SNX11, NRIP1, HMG20B, CAB39, RGS2, FBXL12, CSK, RAB23, AZGP1, PRPF4
